Set: Factor-Dependent Anti-Repressive Exclude Extended GSE98724 3
Species: Mus musculus
Database: Enrichr library RNAseq Automatic GEO Signatures Mouse
Study: GSE98724
Set type: genes differentially expressed between conditions of a GEO RNA-seq study

Up-regulated or higher (250):
Reps1, Myrf, Gm5154, Krt18, Gcnt3, RP23-41B18.5, Nsf, Ttr, C4b, Gm13456, Rnase4, Slc39a14, Mmp14, Gsdma2, Gm13690, Tmem161a, Nek7, Rpl36a-ps3, Sprr2f, Isg20, Oasl1, Psca, Pdlim7, Dmkn, Clip1,
Tuba8, Slc9a4, Hoga1, Hpn, Mogat1, Cyp2d37-ps, Gsta1, Spink4, Tmie, Glo1-ps, Cybrd1, Pcp4l1, Ctrb1, Gm7367, C1rl, Gm14305, Col18a1, Tma16, Wnt1, S100b, Paqr7, N4bp2l1, Fut2, Serpinb5, Wdr72,
Mfge8, F5, Hmcn2, Cryz, Higd1a, Podxl, Uba52, Krt23, Spry4, Habp2, Erln, Angptl4, Fbl-ps2, Ano7, Adgrg2, Gm3252, Opn3, Cyp2d10, Baiap2, Camsap2, Gpt2, Tubb2a, Tmem63a, Gm10259, Dapk1,
Gml, Lgals2, Gm8494, Pxmp4, Gm10145, Gramd2a, Arhgef40, Cxcl12, Reep5, Gml2, Gm6969, Pcdhga8, Gsta5, Cspg4, Wnt11, Slc28a2b, Cyp2d34, Atxn10, Tbc1d2b, Atp5mc2, Kctd17, Slc7a2, Rtraf-ps, R3hdm4, Gm8276,
Gm26992, H6pd, Ugt1a6a, Ugt1a10, Fau, Lypd6, Jade2, Gm9790, Lrrc31, Mpzl3, Spats2l, Stim1, Gsta2, Lgmn, Sec61g-ps2, Sall1, Grip2, Rdx, Ugt1a9, G0s2, Mpst, Parm1, Prss8, RP23-179K7.3, Nrn1,
Ly6e, Tmem176b, Ldhd, Gnb3, GM20425, Cyp3a41a, Slc26a4, Cfhr2, Ccl28, C4bp, Tmem176a, Cfh, Fetub, Ndrg1, Nbeal2, BC021614, Kdg4-ps1, Ly6g6e, Rps2-ps6, Slc2a1, Ret, Pate4, Mgll, Slc16a6, Vcp-rs,
Pakap, Sult1c2, Serpinf2, Alkal2, Znrf1, Sycn, Cyp2c70, Ap3s1-ps1, Cdkn2a, Shisa5, Esr1, Gm13394, Ldhb, Fermt3, Muc1, Lcn2, Wwc2, Mlph, Gbp2, Lynx1, Fam162a, Ctse, Rps25-ps1, Irgm1, Gsta4,
Tead4, Tgm2, Zfp395, Glul, Vill, Clic6, Atp2a3, Abca3, Pter, Ptgr1, Atp4a, Cyp2d9, Pnliprp2, Lyve1, Rin3, Ppfibp1, Rida, Lypd8l, Cyp11b2, Osbpl1a, Fkbp5, Cd200l1, Gcgr, Rap1gap, Gadd45b,
Sdr9c7, Tanc2, Lrrc4, Slc40a1, Lypd8, Vkorc1l1, Prox1, Paqr8, Pllp, Aqp3, Hgfac, Paox, Tmsb10, Mtcl1, Ang, Ly6d, Cemip, Apoe, Qsox1, Cfi, S100a11, Capn8, Kcnt2, Scgb3a1, Hmga1b,
Galnt12, Gm11868, Ankrd13b, Rasip1, Gm19680, Ces2g, Adgre5, Clps, Abcc3, Ramp2, Gm6166, Apoc2l, Afmid, Jcad, Gjb1, Adgrl3, Gm7329, Gm7008, Ca2, Rpl28, Akr1b8, Capn5, Pdgfb, Scarb1, Dynlt1b

Down-regulated or lower (250):
2010003K11Rik, 2010106E10Rik, 2610005L07Rik, 6820431F20Rik, Aamdc, Abca1, Abcb1a, Abcb7, Acot9, Acss1, Adgrd1, Adh4, Adora2b, Adtrp, Ank3, Ano6, Ap3s1, Apol10a, Apol11b, Apoo-ps, Appl1, Aspa, Atp2b1, Atp6-ps, AW549877,
Baat, Bche, Bcl2l15, Bet1, Bkgd, Bmp2k, Btg2, Ca4, Cd55, Cdc14a, Celf5, Ces2a, Chmp1b, Chpt1, Clec2e, Cndp1, Cnep1r1, Cox5b-ps, Cox7a1, Cox7c-ps1, Cpne2, Cpne3, Cyp2c40, Cyp2j6, Cyp2j9,
Cyp2u1, Cytip, Ddx3y, Dhfr, Dhrs7b, Dnase1, Dynlt1-ps1, Eci3, Eif2s3y, Endod1, Enpp7, Erap1, Erbin, Evpl, Exph5, Fabp6, Fam114a1, Fam151a, Fam8a1, Fbln1, Fbxl3, Fbxo30, Fcho2, Fnip1, Gabpa,
Gal3st2, Gdpd1, Glce, Glod5, Gls, Gm10076, Gm10123, Gm10163, Gm10177, Gm10221, Gm10288, Gm10443, Gm12424, Gm13340, Gm13835, GM20390, Gm21092, Gm28438, Gm38393, Gm4332, Gm5559, Gm6483, Gm6565, Gm6741, Gm6863,
Gm6916, Gm7336, Gm8186, Gm9385, Gm9843, Gsdmc4, Gstk1, Hes2, Hexa, Hexb, Hnf4g, Homer2, Hook1, Hsd17b4, Hspa13, Il17rc, Il33, Itpripl2, Kdm5d, Kif27, Kif2a, Kitl, Lama3, Lclat1, Lipe,
Lnx1, Lpgat1, Lrp12, Lrrc19, Luzp1, Lysmd3, Mal2, Mcoln2, Mcoln3, Mcur1, Mep1a, Mfsd6l, Mro, Mroh7, Ms4a12, mt-Atp8, Mtch2, Mtm1, Myrfl, Naa30, Nab2, Naip3, Naip5, Nbeal1, Nedd9,
Nek6, Nr1d1, Oat, Or2m13, Oxct1, P2ry2, Pam16l, Panx1, Pde5a, Pdxk, Pdzk1, Pgk1-rs7, Pkn2, Pla2g4c, Plb1, Plbd1, Pmepa1, Ppargc1a, Ppfia3, Ppp2r5d, Pramel52-ps, Prkce, Pros1, Prss23, Prss30,
Ptdss1, Ptp4a1, Ptprg, Pmp22, Qng1, Rb1cc1, Reg3a, Reps2, RP23-74O12.8, Rpl27-ps3, Rpl31-ps8, Rps12, Rps27a-ps3, Rps27rt, Rundc3b, Scpep1, Serp2, Sesn1, Sh3bgrl, Sis, Slc10a5, Slc25a15, Slc28a1, Slc30a4, Slc30a5,
Slc5a12, Slc5a4a, Slc5a4b, Slc5a6, Slc5a8, Slc6a20a, Snph, Snrpn, Spryd7, Sptssa, Stag2, Rp2, Synj2bp, Sypl2, Syt12, Tbl1xr1, Tes, Thoc7, Tmed2b, Tmed7, Tmem117, Tmem139, Tmem236, Tnfrsf11a, Tnfsf13b,
Tnpo1, Trim36, Trpm4, Tsc22d1, Tspan3, Ttll2, Tubal3, Uba52rt, Ugt2a3, Ulk4, Unc93a, Unc93a2, Uprt, Usp35, Usp45, Uty, Vamp7, Vbp1, Vwa1, Wsb1, Yes1, Zfp442, Zfp62, Zfp758, Zfp937
